# AF-10-BU38_1uM

Organism: Homo sapiens
Source: Harmonizome dataset NIBR DRUG-seq U2OS MoA Box Gene Expression Profiles
Set type: drug perturbation
Association: gene-drug perturbation associations by differential expression of gene following drug perturbation
Measurement: gene expression by RNA-seq

Dose=1uM, 2,4-Dichloro-5-sulfamoylbenzoic acid, Carbonic Anhydrase Type I Inhibitors;Carbonic Anhydrase Type II Inhibitors targeting CA2 (Novartis, 17655)

Increased expression (8):
- RPS15 (ribosomal protein S15)
- SSR4 (signal sequence receptor subunit 4)
- RPS9 (ribosomal protein S9)
- RPS10 (ribosomal protein S10)
- LSM7 (LSM7 homolog, U6 small nuclear RNA and mRNA degradation associated)
- C19orf33 (chromosome 19 open reading frame 33)
- ROMO1 (reactive oxygen species modulator 1)
- COX5B (cytochrome c oxidase subunit 5B)

Decreased expression (13):
- EPOR (erythropoietin receptor)
- ERFE (erythroferrone)
- MBTPS1 (membrane bound transcription factor peptidase, site 1)
- LYPD1 (LY6/PLAUR domain containing 1)
- MYBBP1A (MYB binding protein 1a)
- BCL7B (BAF chromatin remodeling complex subunit BCL7B)
- NCOA4 (nuclear receptor coactivator 4)
- IWS1 (interacts with SUPT6H, CTD assembly factor 1)
- FNBP4 (formin binding protein 4)
- NSMCE3 (NSE3 component of SMC5/6 complex)
- HYAL3 (hyaluronidase 3)
- SLC22A17 (solute carrier family 22 member 17)
- ZKSCAN5 (zinc finger with KRAB and SCAN domains 5)

Link: https://pubchem.ncbi.nlm.nih.gov/compound/17655
